Organism: Homo sapiens
Source: Enrichr library LINCS L1000 Chem Pert
Set type: genes differentially expressed after treatment with a drug or compound
Resource: https://clue.io/

Up-regulated or higher (70):
AK2, AKR1C1, ALDH18A1, AMOT, ANK2, ARHGAP28, BAHD1, BATF, BBS4, BTF3P11, C5, CA12, CACYBP, CAPN10, CASP10, CBFA2T2, CBLL1, CCL5, CD44, CDHR1, CERS4, CHRDL1, CIZ1, CLCN7, CLEC4A,
CLPX, CLTA, CMPK1, CNMD, CPNE3, CRISP3, CRK, CTRB2, DENR, DLGAP1, DLGAP4, DSG2, EGFR, EHD1, EHMT1, EP400, ERLIN1, GNB5, GNL3L, HK2, HSPH1, KIAA0753, LAMB4, LDB3, MELK,
NAXD, NMT1, NOTCH1, OPLAH, OPRM1, PIK3R3, PLXNA1, PTK2B, RACGAP1, RFPL2, RPL18, RPL39L, RREB1, SLC26A1, SMC1A, SPINK2, STK10, TMT1A, TRIM13, ZNF768

Down-regulated or lower (36):
CRTAP, HFE, ENPP1, CLU, CDC14B, FAM149B1, AURKA, CLCNKB, ATF7IP, ACSF2, HLA-DRA, CEP68, AKAP13, ATP2B1, NOX4, ARHGAP25, GPD2, NUDT7, HNF4A, HMOX1, BRD3OS, IFNAR1, CENPS, KDM4A, LCN2,
KCNK15, MIA2, AKR1B1, EDEM3, FAM120A, SH3BP5, CALU, LPCAT4, ENSA, FAM153A, HBB

Gene list: CPC009 HCC515 6H-5-nonyloxytryptamine-10.0
